Gene set: TGFBR2 knockdown 96h HA1E
Species: Homo sapiens
Database: Enrichr library L1000 Kinase and GPCR Perturbations
Set type: genes differentially expressed after knockdown, knockout, mutation or overexpression of the named gene
Resource: https://clue.io/

Up-regulated or higher (300):
ZNF562, TSPO2, KLF17P1, TMEM135, GRIK5, SNRPN, GJA4, TBX10, ACAA1, ZNF839, CHRNA2, MZF1, PRDM9, S100A12, MC3R, NOP16, PCDHB8, INTS3, ADRA1B, HEXA-AS1, ZBTB7C, AGAP2, FAM182A, PKDREJ, IGSF9B,
LIN37, SOCS3, IGH, KLF12, ZNF355P, SRD5A3, ATAD5, C2CD3, HRH2, PRPF31, OR2H2, TUT4, IL25, ABCC5, WAPL, ETV7, FASTKD2, MSTN, CEND1, CYP1B1, CACNA1G, PDYN, ZNF711, FOXN3-AS2, THAP4,
UCHL5, HTR7, TNFSF9, NAIP, IRGQ, F2RL3, PEX5L, RFXAP, SLC18A3, ANKRD36BP2, CORO7, MARCHF5, VSIG10, SMG7-AS1, RAX, ESRRG, CMKLR1, TRIM15, SIX2, SLCO1A2, METTL8, CRYBA2, KCNA10, HECW1, NDUFAF7,
RAD21L1, SLC2A4, SDC2, BTRC, XYLB, BEGAIN, CASP5, TAF1B, APC, GPR45, C8ORF60, SPINT1, ADM, PLA2R1, CCDC82, FER1L4, TBC1D22B, MINAR1, LPCAT4, MBD1, MYCN, ATP1B4, COQ8A, WARS2, CASP2,
FLT1, ASB4, SIRT7, KDSR, CCDC170, APEX2, DPP8, DCAF17, KCNK10, BMPR2, QTGAL, AVPR1A, OR2F2, GRIA1, PTPRN2, ADARB1, HPCAL4, GAP43, DUSP7, GJA3, HILPDA, BPNT1, ENTREP1, RAP1GAP2, DNAJC4,
EFNB1, MRPS11, SLC6A11, ESRP1, ZNF80, MYO7A, FAS, TBX1, NEU2, GLRA3, HNRNPF, ERAP2, CDH8, RPGRIP1, OR2B2, SPIDR, CTRL, NDUFAF5, OR11A1, LPAR4, CSNK1E, MBD2, CDC34, LGALS13, FIG4,
C1orf35, RPAIN, KPNA5, ZNF45, CCDC30, MAPK4, KCNK13, HPS6, UBA6, ZFHX2, HNRNPA3P1, IKBKB, PCDHB17P, MYOG, ACTL7B, SH3GLB1, BATF, ADAM30, MSI1, NPY6RP, SUMO3, PHLPP2, ZMAT5, OR1A2, SIGLEC8,
HCG9, AMELX, NR0B2, SUV39H2, SFMBT1, RADX, ID2B, ARL4D, WDR41, NRIP2, PDIA2, CDH19, HCN4, ALX4, FAM135A, LRFN4, GIT2, FZD3, AHSA1, LCOR, HOXB3, TREM1, PCLO, MRAS, PRUNE1,
HADHB, BRD7, MORC1, ZNF304, PLP1, MARK2, CTCF, SOCS7, TAS2R4, AP4E1, KLHL9, KRT84, MAGEB3, SLC35A2, YTHDC2, MGC4859, PSORS1C1, GAPDH, RBM17, SLC15A1, MMP15, ANKS1B, ING1, SLC22A14, ADGRB3,
RMDN3, MID1IP1, HYDIN, BCL2, DNAJC28, JHY, MUC6, SLC27A2, P2RY6, KLHDC8A, CAPN5, NGDN, ZNF157, NEURL1, FAM120C, SCO2, SMIM8, SPTB, MGC13053, ZNF141, PDX1, KIF22, PCDHGB6, DGCR6L, ATF2,
MAU2, PIBF1, HRH4, IL17A, TAS2R14, GSDMB, TLX2, MAPK9, ZNF137P, IFNA5, OR7A10, GIMAP4, KIF25, ALDOC, KNOP1, NUP50, ZNF214, GFM1, ZBED4, PPP1R3C, KCNAB2, REL, GIP, MATN1, HCG4B,
NXF2, TLL1, CDKL1, NDST4, MYO7B, DOCK6, KAT8, CASS4, PAK1, ZC3H14, H2AC18, KAZN, DHX16, LINC00588, TARS2, CCL8, SLC39A9, RAB40A, GRIA3, IFNW1, AVPR2, HTR2C, HPS1, NOL4, FXR1

Down-regulated or lower (300):
ACADVL, ACP2, ADAM20, ADAMTS13, ADAMTSL4, ADH1A, ARHGDIB, ARHGEF5, ARL3, ASIC3, ASMTL-AS1, ASRGL1, ASTE1, ATP2C1, B3GAT3, BCL7C, BLTP2, BRD7P3, BRD8, BTNL2, C16orf95, C2orf42, C3orf18, CAMSAP1, CAP2,
CAPZB, CASR, CCDC87, CCKAR, CCN1, CCN2, CCR10, CCSER2, CD160, CD63, CDC25A, CDCA8, CDK19, CDKL5, CDKN2A, CFHR5, CFL1, CHRNE, CIAO3, CLTB, CLUHP3, CMAS, CMPK1, CNIH3, COQ3,
CREB5, CRYBG1, CRYM, CT55, CYP2C19, CYP3A43, DARS2, DCAF11, DDX50, DGKD, DKFZP434C153, DNAH2, DNAJC8, DNASE2, DNM1, DNM2, DOK5, DUSP11, E2F1, ECI1, ESYT1, ETNK1, EXO5, EXT2, FAABTP,
FAIM2, FARP1, FGF3, FLJ11710, FOXD2, FOXI1, FOXM1, FOXN1, FRMD1, FRS3, FSD1, FSHR, FXYD6, GADD45G, GDF9, GLO1, GLT8D1, GOLGA2, GPN2, GPR107, GPT, GRM6, GRTP1, GSTT1, GUCA1B,
GYPB, H2BC14, H4C11, HAND1, HIF1A, HNF1B, HOXB2, HOXB9, HOXC11, HRC, HSD17B10, IFNA17, IGHV5-78, IL11RA, IL17B, IL3, ILK, IMPG2, INO80B, IRF2BP1, ITCH, ITGA3, ITGA9, KCNA2, KCNC4,
KCNMB1, KIF14, KIR2DL1, KRT18, KRT37, KRTAP5-9, LAMB4, LARGE1, LGALS1, LINC01565, LIPG, LMAN1L, LMO1, LOC100131298, LOC100131825, LOC51145, LOC730227, LPAL2, MAPKAPK5-AS1, MBL1P, MC5R, MCM2, MED8, MEST, MGST3,
MMP27, MORF4L2, MPL, MRE11, MRPL4, MSN, MT2A, MTMR8, MTNR1B, MUC3A, MYF5, MYO1C, MYO6, NAA80, NABP2, NAGLU, NAP1L1, NCLN, NDE1, NDUFA10, NOCT, NOP14-AS1, NPPC, NPY2R, NRBF2,
NUBP2, NUDT7, NXN, OCRL, OGFOD2, OR1A1, OTUB2, OXSM, PACC1, PAGE4, PANK3, PBOV1, PCCA, PEA15, PEX14, PFN1, PHB2, PHF20L1, PHOX2A, PLA2G2E, PLEKHO1, PNPLA2, POF1B, POLR3F, POMT1,
PPARD, PPIB, PRKCA, PRRG2, PSMB6, PTMA, PTPA, PTPRJ, PUF60, PUS7, PXMP4, QPCT, QRICH1, RAD54L2, RAN, RDH16, RECQL, RNF38, RNH1, RPAP1, RPL11, RPL24, RPL27, RPL30, RPL39L,
RPL9, RPLP1, RPS12, RPS13, RPS24, RPS29, RPS3, RPS3A, RPS4X, RPSA, RRH, SACM1L, SCGB2A1, SCLY, SCN5A, SDC4, SEC24C, SERPINH1, SFRP4, SIPA1, SIRPG, SLC16A8, SLC17A1, SLC2A11, SLC2A6,
SLC45A2, SLCO1B1, SLURP1, SMARCB1, SMUG1, SPHK2, SPON2, SPTBN5, SRRM2, ST20, ST8SIA2, STK16, SVIL, TACC1, TAF13, TELO2, TFIP11, THTPA, TIMELESS, TMEM127, TMEM151B, TOP3A, TPI1, TPT1, TRAV8-3,
TRMT5, TRPM8, TTLL4, TUB, TUBB6, UBE2J1, UBOX5, UCP3, UFSP2, UGP2, USP5, UTP14A, VEGFB, VIM, VOPP1, WASF2, WDR6, XPNPEP3, ZHX3, ZNF771, ZNF783, ZNF83, ZNF91, ZSCAN32, ZWINT
